# BRD-K10705233_GW405833 hydrochloride_PC3_24.0_h_40.0_um

Organism: Homo sapiens
Source: Harmonizome dataset LINCS L1000 CMAP Signatures of Differentially Expressed Genes for Small Molecules
Set type: small molecule perturbation
Association: gene-small molecule associations by differential expression of gene following small molecule perturbation
Measurement: gene expression by L1000 assay

Increased expression (99):
- 1060P11.3
- AARS1 (alanyl-tRNA synthetase 1)
- ACAT2 (acetyl-CoA acetyltransferase 2)
- AGR2 (anterior gradient 2, protein disulphide isomerase family member)
- AKR1C2 (aldo-keto reductase family 1 member C2)
- APOD (apolipoprotein D)
- AREG (amphiregulin)
- ARHGEF40 (Rho guanine nucleotide exchange factor 40)
- ARMCX1 (armadillo repeat containing X-linked 1)
- ASNS (asparagine synthetase (glutamine-hydrolyzing))
- ASS1 (argininosuccinate synthase 1)
- BASP1 (brain abundant membrane attached signal protein 1)
- BEX4 (brain expressed X-linked 4)
- BZW2 (basic leucine zipper and W2 domains 2)
- CBS (cystathionine beta-synthase)
- CCDC85B (coiled-coil domain containing 85B)
- CCL20 (C-C motif chemokine ligand 20)
- CD36 (CD36 molecule (CD36 blood group))
- CD55 (CD55 molecule (Cromer blood group))
- CD9 (CD9 molecule)
- CDKN1A (cyclin dependent kinase inhibitor 1A)
- CEACAM5 (CEA cell adhesion molecule 5)
- CEMIP (cell migration inducing hyaluronidase 1)
- COL10A1 (collagen type X alpha 1 chain)
- COL1A1 (collagen type I alpha 1 chain)
- CPA3 (carboxypeptidase A3)
- CTH (cystathionine gamma-lyase)
- CXCL1 (C-X-C motif chemokine ligand 1)
- CXCL8 (C-X-C motif chemokine ligand 8)
- CYP51A1 (cytochrome P450 family 51 subfamily A member 1)
- DACH1 (dachshund family transcription factor 1)
- DDIT4 (DNA damage inducible transcript 4)
- DDX3Y (DEAD-box helicase 3 Y-linked)
- DHCR24 (24-dehydrocholesterol reductase)
- DHCR7 (7-dehydrocholesterol reductase)
- DUSP5 (dual specificity phosphatase 5)
- ECM1 (extracellular matrix protein 1)
- EFS (embryonal Fyn-associated substrate)
- FADS1 (fatty acid desaturase 1)
- FADS2 (fatty acid desaturase 2)
- FASN (fatty acid synthase)
- FDPS (farnesyl diphosphate synthase)
- FKBP11 (FKBP prolyl isomerase 11)
- G0S2 (G0/G1 switch 2)
- GALNT6 (polypeptide N-acetylgalactosaminyltransferase 6)
- GREM1 (gremlin 1, DAN family BMP antagonist)
- H1-0 (H1.0 linker histone)
- HMGCR (3-hydroxy-3-methylglutaryl-CoA reductase)
- HMGCS1 (3-hydroxy-3-methylglutaryl-CoA synthase 1)
- IFI27 (interferon alpha inducible protein 27)
- IFI6 (interferon alpha inducible protein 6)
- IGHM (immunoglobulin heavy constant mu)
- IL1A (interleukin 1 alpha)
- IL1B (interleukin 1 beta)
- IL1RN (interleukin 1 receptor antagonist)
- INHBA (inhibin subunit beta A)
- INSIG1 (insulin induced gene 1)
- IRF9 (interferon regulatory factor 9)
- ITGB5 (integrin subunit beta 5)
- KRT20 (keratin 20)
- LDLR (low density lipoprotein receptor)
- MAST2 (microtubule associated serine/threonine kinase 2)
- MGLL (monoglyceride lipase)
- MLLT11 (MLLT11 transcription factor 7 cofactor)
- MMP1 (matrix metallopeptidase 1)
- MMP3 (matrix metallopeptidase 3)
- MSMO1 (methylsterol monooxygenase 1)
- NEAT1 (nuclear paraspeckle assembly transcript 1)
- NSDHL (NAD(P) dependent 3-beta-hydroxysteroid dehydrogenase NSDHL)
- PCK1 (phosphoenolpyruvate carboxykinase 1)
- PCK2 (phosphoenolpyruvate carboxykinase 2, mitochondrial)
- PHGDH (phosphoglycerate dehydrogenase)
- PRSS3 (serine protease 3)
- PSAT1 (phosphoserine aminotransferase 1)
- RAP1GAP (RAP1 GTPase activating protein)
- REG1A (regenerating family member 1 alpha)
- RHOQ (ras homolog family member Q)
- S100A4 (S100 calcium binding protein A4)
- S100A8 (S100 calcium binding protein A8)
- S100P (S100 calcium binding protein P)
- SARS1 (seryl-tRNA synthetase 1)
- SCD (stearoyl-CoA desaturase)
- SCG5 (secretogranin V)
- SEL1L3 (SEL1L family member 3)
- SERPINB2 (serpin family B member 2)
- SLC7A11 (solute carrier family 7 member 11)
- SPARC (secreted protein acidic and cysteine rich)
- SPRED2 (sprouty related EVH1 domain containing 2)
- SQLE (squalene epoxidase)
- SQOR (sulfide quinone oxidoreductase)
- TFF3 (trefoil factor 3)
- THBS2 (thrombospondin 2)
- TIPARP (TCDD inducible poly(ADP-ribose) polymerase)
- TNFAIP6 (TNF alpha induced protein 6)
- TRIM2 (tripartite motif containing 2)
- UPP1 (uridine phosphorylase 1)
- VCAN (versican)
- WIPI1 (WD repeat domain, phosphoinositide interacting 1)
- XBP1 (X-box binding protein 1)

Decreased expression (19):
AGPAT5, CAV2, CD93, EFEMP1, FZD6, GIMAP4, H2AX, HPRT1, LAPTM4B, LAPTM5, MEF2C, MYOF, PAICS, PLOD2, SORL1, TFRC, TGM2, WWTR1, ZW10
